# GSE233679 5 V 8 NICOTINAMIDE HUMAN

Organism: Homo sapiens
Source: Enrichr library RummaGEO DrugPerturbations 2025
Set type: genes differentially expressed after treatment with a drug or compound
Resource: https://rummageo.com/

Up-regulated or higher (1562):
A4GALT AASDHPPT ABAT ABCA8 ABHD3 ABI3BP ABITRAM ABRACL ABTB2 ACO1 ACSL1 ACTA2 ACTBL2 ACTR10 ACTR3 ADAM10 ADAM12 ADAM17 ADAM19 ADAM9 ADAMTS1 ADAMTS15 ADAMTS6 ADAMTSL5 ADARB1
ADCY7 ADD3 ADGRE5 ADGRL4 ADI1 ADIPOR1 ADM2 ADORA2B ADPGK ADRA1B AFAP1 AFG1L AGL AGO3 AGPAT2 AGPAT3 AGPS AGTPBP1 AIFM2 AIG1 AJUBA AK1 AK2 AK4 AKAP5
AKR1C1 AKTIP ALAD ALCAM ALDH1A2 ALDH1A3 ALDH1L2 ALDH5A1 ALOX15B ALOX5AP AMIGO2 AMZ1 AMZ2 ANGPTL4 ANK3 ANKLE2 ANKRD1 ANKRD44 ANKRD50 ANTXR1 ANTXR2 ANXA1 ANXA10 ANXA4 ANXA5
ANXA6 ANXA7 AOPEP AP1G2 AP1M2 AP1S3 AP2B1 AP4E1 APBB2 APCDD1L APIP APLP1 APMAP ARAP2 ARAP3 ARCN1 AREL1 ARF4 ARHGAP10 ARHGAP23 ARHGAP29 ARHGAP35 ARHGAP9 ARHGDIB ARHGEF10
ARHGEF26 ARHGEF28 ARHGEF3 ARHGEF5 ARHGEF7 ARK2N ARMC10 ARMC8 ARMC9 ARNT2 ARPC4-TTLL3 ARRDC2 ARSG ARSK ART4 ASAP2 ASCC3 ASDURF ASH2L ASNS ASPN ASS1 ATF6 ATG10 ATG13
ATP10D ATP11B ATP13A2 ATP13A3 ATP1A4 ATP2A2 ATP2A3 ATP2C1 ATP6AP2 ATP6V0A1 ATP6V1D ATP8B3 ATPAF1 ATXN1 ATXN10 B3GALNT2 B3GALT2 B3GALT9 B3GLCT B3GNT2 B3GNT5 B4GALNT1 B4GALT1 BAIAP2L1 BAMBI
BASP1 BCKDHB BCL2L13 BCOR BDNF BEX2 BGN BHLHA15 BHLHE40 BHLHE41 BICC1 BLOC1S2 BLTP3A BMP4 BMPR1A BMS1 BNC1 BOK BOLA3 BORCS5 BPGM BRF2 BRI3BP BUB3 C19orf33
C1GALT1C1 C1orf198 C2CD2L C3 C3AR1 C5orf15 C5orf46 C5orf63 C6orf120 C8orf33 C8orf48 C9orf72 CABLES1 CACNA1C CACNA2D1 CACNG6 CACNG7 CACNG8 CACUL1 CADM3 CALCOCO2 CALD1 CALHM5 CALM2 CALU
CAMK1D CAP1 CAPRIN2 CAPZA1 CAPZB CARD11 CARD6 CARMIL1 CBFB CBX6 CCDC152 CCDC190 CCDC47 CCDC68 CCDC8 CCDC80 CCDC85A CCL2 CCL20 CCN2 CCNA1 CCND3 CCNYL1 CCPG1 CCT3
CCT8 CD200 CD200R1 CD274 CD58 CDC42EP3 CDC42SE1 CDH10 CDH11 CDH2 CDH6 CDH8 CDK14 CDK17 CDKN2B CECR2 CELF2 CELSR1 CEMIP2 CENPN CERS6 CFAP251 CFAP73 CFH CFHR1
CFLAR CGREF1 CHMP4B CHST3 CHSY1 CHSY3 CISD1 CITED4 CKAP4 CLCC1 CLCN5 CLDN1 CLDN14 CLIC3 CLIC4 CLMN CLN5 CLSTN2 CLTA CLTCL1 CMAS CMBL CMC2 CMKLR2 CMTM3
CMTM4 CNN1 CNN2 CNTN1 CNTNAP3 CNTNAP3B CNTNAP3C COASY COBLL1 COL11A1 COL1A2 COL3A1 COL4A1 COL4A2 COL4A4 COL4A5 COL5A1 COL5A2 COL8A1 COL8A2 COLGALT1 COMT COPA COPB1 COPB2
COPG2 COPS8 CORO2A CORO7-PAM16 CPA4 CPEB3 CPEB4 CPPED1 CPSF4L CPT1A CPVL CRACR2A CREG1 CRIM1 CRLF1 CROT CRYBG2 CRYZ CSF1 CSGALNACT2 CSNK1A1 CSRNP1 CSRP1 CTNNB1 CTPS1
CTSH CTSZ CXADR CXCL1 CXCL6 CXCL8 CXXC1 CYB5R1 CYBRD1 CYP26B1 CYP2S1 CYP4V2 CYP7B1 CYRIA CYRIB DAAM1 DAG1 DAPK1 DCBLD1 DDIT4 DDX47 DDX56 DEGS1 DEMA1 DERA
DESI2 DGKI DHDDS DHRS3 DHRS9 DHX34 DIAPH1 DIAPH3 DICER1 DIO2 DIP2B DIS3L DIXDC1 DKK1 DLC1 DLG1 DMAC2L DMD DNAH8 DNAJA4 DNAJB9 DNAJC1 DNAJC12 DNAJC3 DNAJC6
DNASE2 DNM1L DOCK5 DOK1 DOK4 DOK7 DPEP2 DPH3 DPP4 DPP9 DPPA4 DPYSL3 DRP2 DSC3 DSE DSG2 DUSP12 EAF1 EBF3 EBNA1BP2 ECHDC2 EDA EDA2R EDEM1 EDIL3
EDN1 EEF1AKMT3 EFEMP1 EFNA5 EGF EGFLAM EGLN1 EHBP1L1 EHHADH EIF2AK1 EIF2AK4 EIF2S2 EIF4A2 EIF4EBP2 ELF3 ELOA ELOC EMB EMC1 EMC2 EMC7 EML4 ENAH ENC1 ENOSF1
ENOX1 ENTPD7 EPB41L3 EPDR1 EPHA3 EPHB6 EPN2 EPPK1 EPRS1 EPS8 ERAP2 ERCC4 ERCC6 ERI1 ERLEC1 ERLIN1 ERLIN2 ERLN ERMP1 ERO1A ERP44 ETF1 ETFA ETNK2 ETS2
EVI5 EXOC6B EXOSC3 EXT2 EZR F2RL1 F2RL2 F3 FAH FAM111A FAM120A FAM120B FAM177A1 FAM20B FAM3C FAM86B2 FASN FBLIM1 FBLN2 FBLN5 FBN1 FBN2 FBXL13 FBXL18 FBXO32
FBXO9 FECH FER1L6 FERMT2 FGD4 FGF13 FGL2 FHL2 FIBIN FICD FILIP1L FITM1 FKBP11 FKBP5 FLNB FMNL3 FMO4 FNBP1 FNDC3B FOXG1 FOXN3 FOXO3 FOXS1 FPR3 FRMD6
FRMPD4 FRS2 FSTL1 FSTL3 FUCA1 FUCA2 FUT8 FZD6 FZD8 GAB3 GABBR2 GABRE GADD45A GADD45B GAL3ST3 GALC GALNT10 GALNT2 GALNTL6 GAREM1 GARS1 GART GATA4 GATA6 GBGT1
GBP1 GCNT1 GDF6 GEMIN2 GFI1 GFM2 GFPT1 GGACT GHITM GJA1 GK5 GLG1 GLIPR1 GLIPR2 GLIS2 GLMN GLRB GLRX GNB5 GNL3L GOLGA8B GOLM1 GOPC GPAT2 GPC4
GPN3 GPNMB GPR107 GPR158 GPR65 GPRC5A GPRC5B GPX7 GRAMD2B GRIA3 GRIK5 GRIN2D GRSF1 GSKIP GSR GSTM1 GSTM4 GSTT2B GTF2H5 GUCY1A2 GULP1 GXYLT1 HACD4 HAND2 HAPLN1
HAS3 HAUS4 HAX1 HCAR2 HDAC8 HEATR5A HEG1 HEPH HERPUD1 HFE HHAT HHIP HIC1 HIF1AN HIF3A HIGD1A HIVEP1 HMGN4 HOMER2 HOOK2 HOXD8 HPS5 HRCT1 HSBP1L1 HSF2BP
HSP90B1 HSPA5 HSPB7 HSPB8 HSPD1 HYKK HYOU1 IARS1 IARS2 ICAM1 ICMT IDE IDS IFFO2 IFI44 IFNAR2 IFNGR2 IFTAP IGF1R IGF2 IGFBP3 IGFBP7 IGSF3 IKBIP IKZF2
IL10RB IL1A IL1B IL1RAP IL6 INSIG2 INVS IPO5 IRAK3 IRGQ IRS2 ISCA1 ISG20L2 ISOC1 ITGA11 ITGA2 ITGA4 ITGAV ITGB1 ITGB3 ITGB5 ITGB6 ITGB8 ITIH3 ITM2A
ITM2B ITPR2 ITSN1 JADE1 JADE2 JAG1 JAK3 JDP2 JPT2 KBTBD11 KBTBD8 KCNH1 KCNH5 KCNK6 KCNS1 KCNT2 KCTD11 KCTD14 KCTD16 KCTD20 KCTD21 KDELR1 KDELR2 KDM1B KIAA0319L
KIF20B KIF21A KIF26B KIFAP3 KLF5 KLHL26 KLHL4 KLKB1 KPNA6 KRABD1 KRT18 KRT7 KRT8 KRT81 KRT86 KSR1 L2HGDH LACC1 LACTB LAMA2 LAMA4 LAMC2 LAMP2 LAMP3 LANCL2
LARGE1 LARP4 LARP4B LARS1 LASP1 LATS2 LDHA LEO1 LEPROT LETM2 LFNG LGMN LGR4 LHFPL2 LIMA1 LIMS1 LIPH LITAF LMCD1 LMO7 LMTK2 LNPEP LOC102724428 LONP2 LOX
LOXL3 LPCAT2 LPXN LRP10 LRP12 LRP5 LRRC15 LRRC38 LRRC59 LRRFIP1 LSM11 LTBP3 LUZP1 LYPD1 LYPD6B MAB21L1 MAK16 MAML2 MAN2A1 MAOA MAP1LC3B MAP2K1 MAP2K4 MAP3K7CL MAP6
MAPK9 MAPRE2 MAPRE3 MARCHF10 MARCHF4 MARCHF5 MARCKS MARS1 MATN2 MBOAT2 MBTPS1 MBTPS2 MCC MCFD2 MCL1 MCUB MDFI MDM2 MED6 MEDAG MEF2A MEGF6 MELTF MEMO1 MESD
MEST METTL21A METTL2A METTL8 MFAP2 MFAP3 MFAP3L MFAP4 MFAP5 MFN1 MFSD1 MGAM MGARP MICAL2 MICAL3 MICB MINDY2 MLEC MLLT11 MMP14 MMP19 MMP2 MN1 MOAP1 MOCOS
MOGAT2 MOK MORF4L2 MPHOSPH8 MPZ MPZL1 MRC2 MRPL15 MRPL20 MRPL3 MRPL52 MRS2 MRTFA MSN MSRB3 MT1E MT1X MTDH MTHFD1L MTHFD2 MTX2 MXD1 MYADM MYH1 MYH10
MYH13 MYH2 MYH4 MYH8 MYL12A MYL12B MYL9 MYO18B MYRF NAAA NANOS1 NANS NAT8 NAV1 NBPF10 NBPF3 NCAM2 NCEH1 NCOA4 NCR3LG1 NCSTN NDUFA2 NDUFAF7 NDUFC2 NEBL
NECAP1 NEDD9 NEGR1 NEK11 NEK6 NEK7 NEK9 NEMP2 NF2 NFE2L2 NFIA NFIB NFKBIZ NFXL1 NGF NGLY1 NHSL1 NIPA1 NIPAL1 NIPAL2 NIT2 NKAIN2 NOLC1 NOMO3 NOTCH2
NOTCH2NLB NOX4 NPAS1 NPIPA8 NPIPB15 NPRL2 NPTN NPTX1 NPTX2 NPTXR NPY1R NQO2 NR2F1 NR3C1 NRCAM NRP2 NRXN3 NSG1 NT5C1B-RDH14 NT5DC1 NTM NUAK1 NUBPL NUDT19 NUP62CL
NYNRIN OAT OCIAD2 OCRL OGFOD1 OGFRL1 OLR1 OPHN1 OPTN OR2W3 OR6A2 OSBPL3 OSGIN2 OSMR OSTC OSTM1 OVCH2 OXCT1 OXGR1 OXTR P2RX1 P2RX5 P4HA1 P4HA2 P4HA3
PABPC4 PACS1 PACSIN2 PAFAH1B1 PALLD PAPPA PAPSS1 PAPSS2 PARD3B PARVA PATJ PAWR PBX3 PCBD2 PCDH10 PCDH9 PCDHA4 PCDHB11 PCGF5 PCK2 PDCD1LG2 PDE10A PDE12 PDE4DIP PDGFC
PDGFRA PDHX PDIA3 PDIA4 PDLIM3 PDLIM5 PDPN PDZD11 PEA15 PEG10 PELO PER1 PERP PEX19 PEX3 PFKP PGK1 PGM2 PGM3 PGRMC1 PGRMC2 PHF10 PHF14 PHLDB2 PHTF1
PHTF2 PI4K2A PICALM PIEZO2 PIGN PIGV PIK3C2A PIP4K2C PITX2 PIWIL2 PKP2 PLA2G4A PLAAT3 PLAGL1 PLAT PLEK2 PLEKHA2 PLEKHB2 PLEKHG3 PLIN4 PLK2 PLK3 PLOD2 PLP1 PLP2
PLPP4 PLPP6 PLS1 PLS3 PLSCR3 PLSCR4 PLXDC2 PLXNB2 PMEPA1 PMP22 PNKD PNMA2 PNO1 PNPO PNPT1 POFUT1 POGLUT1 POLR1D POLR1G POLR3A POLR3G POMK PON2 POSTN PPFIA1
PPHLN1 PPIL1 PPP1R13L PPP1R14A PPP1R3C PPP2CB PPP3CA PPP3CC PPT1 PRAG1 PRDX5 PRELID2 PRH1 PRICKLE1 PRICKLE2 PRKCZ PRMT3 PRNP PROSER2 PRR15 PRR5L PRRG1 PRSS23 PRTG PRUNE2
PSAT1 PSD3 PSD4 PSMA1 PSMB2 PSMC1 PSMC2 PSMD1 PSMD14 PSME3 PSMG1 PSPH PSTPIP2 PTGES2 PTGFRN PTGIS PTGR2 PTGS1 PTGS2 PTPDC1 PTPN1 PTPN14 PTPRJ PTPRK PTPRU
PTTG1IP PTX3 PVR PXDC1 PYCR1 PYGL PYROXD1 PYROXD2 QSOX2 RAB11FIP1 RAB18 RAB22A RAB30 RAB33B RAB3GAP1 RAB3IP RABGGTB RAC2 RAD23B RAD51C RARA RARRES1 RASA2 RBKS RBM18
RBM3 RBM47 RBMS1 RBMS3 RCAN2 RDH10 RDH14 RECK RESF1 RETSAT REXO4 RFLNA RFT1 RFTN1 RGPD1 RGS11 RGS4 RHBDF2 RHOBTB3 RHPN2 RIC1 RIMS1 RIOK3 RIOX1 RMDN3
RMND5A RNASE4 RNASEL RNASET2 RND3 RNF103 RNF121 RNF14 RNF150 RNF170 RNF207 RNF4 RNF41 RNF6 RNPEP RORA RPL22L1 RPL26L1 RPL9 RPN1 RPRD1A RPRD1B RPS6KA2 RPSA2 RRAS
RRAS2 RRN3 RSPH3 RSPRY1 RTCA RUNX1 RWDD2B SACK1G SALL3 SAR1B SBDS SCAMP5 SCAND3 SCARB1 SCARB2 SCD5 SCG2 SCGB1D1 SCN3A SCPEP1 SDHC SEC11C SEC14L1 SEC14L2 SEC22B
SEC22C SEC23B SEC31A SEC61A1 SEL1L SEL1L3 SELENOS SELENOT SEMA3C SEMA3D SEMA4F SEPTIN2 SEPTIN6 SERAC1 SERINC1 SERINC3 SERINC5 SERP1 SERPINA3 SERPINA5 SERPINE1 SERPINE2 SERPINF1 SETD6 SETD7
SEZ6L2 SFRP4 SGCE SGK1 SGMS2 SGPL1 SGPP1 SH2D4A SH3RF2 SHC3 SHLD1 SHOX2 SHTN1 SIM2 SIPA1L1 SIRAL2 SIRPA SKIC3 SKIL SLC11A2 SLC12A2 SLC16A3 SLC16A4 SLC16A6 SLC16A9
SLC17A5 SLC19A2 SLC1A3 SLC1A5 SLC20A2 SLC22A23 SLC22A3 SLC22A4 SLC22A5 SLC25A21 SLC25A23 SLC25A37 SLC25A4 SLC26A2 SLC2A1 SLC2A14 SLC30A7 SLC31A1 SLC33A1 SLC35D1 SLC35F3 SLC35G2 SLC38A1 SLC38A3 SLC39A14
SLC39A6 SLC3A2 SLC44A1 SLC46A3 SLC4A1AP SLC50A1 SLC60A2 SLC66A1 SLC67A2 SLC71A2 SLC7A1 SLC7A2 SLC7A5 SLC7A6 SLC9D1 SLFNL1 SLIT2 SLIT3 SLTM SLX9 SMAD2 SMAD7 SMARCA2 SMIM13 SMIM29
SMURF1 SNAI1 SNAP23 SNX6 SNX7 SORT1 SOWAHC SOWAHD SOX17 SOX2 SP100 SP140L SPAG1 SPANXN3 SPARC SPART SPATA9 SPATS2 SPDL1 SPECC1 SPHK1 SPINT2 SPOCK1 SPRY1 SPSB1
SPTAN1 SPTBN1 SQOR SRFBP1 SRGN SRPRB SRPX2 SRXN1 SS18 SSC5D SSR1 SSR3 ST18 ST20-MTHFS ST3GAL5 ST6GAL2 ST7L STAMBP STAT3 STBD1 STC2 STK24 STK26 STK38L STMP1
STT3B STX11 STX16 STXBP2 STXBP6 STYX SUGCT SULF1 SULT1A1 SULT1B1 SULT1E1 SUMF1 SUMF2 SUSD1 SUSD6 SVEP1 SVIP SWAP70 SYNPO SYNPO2 SYT13 SYT14 TAB2 TAF13 TAGLN
TAGLN2 TANC2 TAX1BP3 TBC1D2B TBC1D3E TBC1D8B TBX15 TBX18 TBX20 TCAF1 TCTA TDG TDRD7 TENM1 TENM2 TES TEX2 TFAP2A TFAP2C TFEB TFG TFPI2 TFRC TGFB2 TGFBI
TGFBR2 TGM2 TGOLN2 THBS1 THEM4 THNSL2 THOC3 THSD4 TIAM1 TIAM2 TIGAR TIMM17A TIMMDC1 TIPARP TIPE3 TK2 TLR3 TLR4 TM2D1 TM2D2 TM6SF1 TM7SF3 TMBIM6 TMCO1 TMED10
TMED4 TMED7 TMEM151A TMEM156 TMEM164 TMEM165 TMEM171 TMEM178A TMEM178B TMEM192 TMEM237 TMEM44 TMEM45A TMEM50A TMEM59 TMEM87A TMEM87B TMPRSS4 TMTC1 TMTC4 TMX4 TNFAIP6 TNFRSF10B TNFRSF10D TNFRSF11B
TNFRSF12A TNIK TNPO3 TNS1 TOM1L1 TOR1AIP2 TPBG TPK1 TPM1 TPM4 TRAM2 TRANK1 TRAPPC10 TRIM21 TRIM22 TRIM56 TRIM58 TRIM62 TRIO TRPC4 TRPM3 TRPM4 TSC22D3 TSPAN13 TSPAN14
TSPAN3 TSPAN31 TSPAN8 TSPYL1 TSTD1 TTC19 TTC39B TTC7A TTYH2 TUBA1C TUFT1 TULP4 TXNIP TXNRD1 TYW3 UAP1 UBASH3B UBE2G2 UBE2H UBE2J1 UBE3C UBXN2B UCHL3 UCK2 UGCG
UGT2A1 ULBP2 ULK2 ULK4 UNC13B UNC13D UNC5B UNC5C UQCRFS1 UROS USB1 UTP14A UXS1 VANGL1 VANGL2 VAPB VASP VCAN VDAC1 VDAC2 VDR VEPH1 VIL1 VIPR1 VMP1
VOPP1 VPS37A VSTM2L WARS1 WASF3 WBP1L WDR1 WDR41 WNK4 WNT2B WSB2 WT1 WWC2 XBP1 XPNPEP3 XXYLT1 YARS1 YBEY YES1 YIPF5 YRDC YTHDC2 YWHAB YWHAZ ZBTB16
ZBTB38 ZC3H11B ZC3H8 ZCCHC4 ZDHHC17 ZDHHC5 ZDHHC9 ZFAND5 ZFHX4 ZFP36L1 ZFPM2 ZG16B ZMAT3 ZNF121 ZNF175 ZNF185 ZNF266 ZNF268 ZNF274 ZNF275 ZNF302 ZNF311 ZNF426 ZNF561 ZNF586
ZNF609 ZNF641 ZNF69 ZNF703 ZNF772 ZNF773 ZNF778 ZNF79 ZNF850 ZNFX1 ZNG1A ZXDB

Down-regulated or lower (1533):
NDN ESM1 FAM171A1 VAT1L TENM4 ADAM33 PTGER2 KIAA1614 IFT122 VEGFC CETN2 FABP5 LRRTM2 ANO2 SSBP2 ARMCX2 KDR GJA4 SEMA3F WSB1 SMARCE1 FRMD8 CSPG4 CTHRC1 FMN1
GFPT2 EFHD2 IL33R HECW2 ACAN MAGEH1 NOTCH2NLR CAPN11 ASB9 XPO7 ERAP1 SHE PAX9 SEMA3A PKHD1L1 IL31RA NUAK2 SDC1 SSBP3 PDGFRB PTH1R DAXX HOXB5 LRRC32 SEPTIN5
CHST1 DSCAM TBC1D30 B3GNT8 RFLNB FGF1 RGS3 TMEM132B CALCRL IRX2 DVL2 PTGER4 CYTL1 NETO2 SGIP1 SPOCD1 TNFSF10 C1QTNF6 TMEFF2 SREBF2 DNPEP OSR1 ACACA THRB ANKRD13A
TMEM158 CCDC178 SPATS1 CPT1B TP53INP2 PKIG CDIP1 RCAN3 SOX18 TTC32 OAF DOK6 ADAMTSL1 SEMA6D GLI3 CTDSP2 ADAT1 PRDM1 SAMD12 SLC18B1 PRKAA2 CACNB3 RGS12 HS3ST3A1 FOXK1
ZSWIM9 METTL27 PYGB NHSL3 PHC1 FAM13A CFDP1 IGFBP2 COL17A1 STAB1 ZBED1 C3orf70 LURAP1L FOXD1 SLC38A1 PGF CYP27A1 GBP2 BAALC SHANK3 EML1 PCDH18 ARMCX1 NOSTRIN IRF1
SH2D5 ARHGAP4 HOXB4 TIMP2 EPB41L5 DENND3 MTCL3 GALNT6 DYRK2 PRKD2 TCF7L1 PRKCH RNF144A INKA2 CASKIN2 TRPM2 FAM241A RAPGEF1 TTC39A QRFPR COL5A3 LRFN5 CITED2 ACKR3 MRGPRF
ITGA7 ZMAT1 PKP1 TSC22D1 PECAM1 LDB2 SIX4 GPAT3 USP44 SCARA3 TCF21 PCED1A HOXB2 SYBU CORIN HDAC5 IL6R PLCG2 SAMD5 PWWP2B CNKSR3 GTF3A HPCAL1 PPM1F COL9A2
FDFT1 DIP2C CD93 ZSCAN2 NOTCH4 LTBP4 RASSF2 SLITRK5 CUL4A POPDC3 TBC1D14 CPEB2 LRATD1 SNRPA1 EPHB4 SH3BP2 HLA-DRB1 ZNF467 MAP4K2 ACD GJA5 SIPA1L2 IL15RA SCHIP1 SASH1
KAT6B RASIP1 TTC28 TACC2 SOX5 NUCB1 GNA14 RASA3 NNAT DYSF OLFM2 SEMA6C SAE1 SFRP2 FYN ATG14 BACE2 NEURL1B KALRN SCD ZNF608 SIN3A HCLS1 FRY RNF145
CPXM1 RNF166 CFI WNT5A LAMA4 SUGP1 ANKRD65 POM121 LZTS1 FOXL1 CXXC5 CPNE1 TESK2 RPH3AL IFT57 CAB39L PLIN2 SYNGAP1 COL12A1 TCF7 PAQR8 LRRC4 CERK LIN7A MYLIP
ADRA1D ZMIZ1 DTNA KIF26A DZIP1 ALDH7A1 FST CDCP1 NEO1 E2F8 FAM171A2 NACAD RALGDS NOTCH3 RHOB TSHZ3 GIMAP1 ABLIM3 SAYSD1 FADS2 APOL1 GIMAP6 HOXA5 RNF152 IL7R
PPP1R16B STEAP1B KANK3 STARD9 SMG7 USHBP1 MCM4 MASTL ERV3-1 ID1 PROB1 TOX MREG CDK19 RNF144B TNNC1 RNASE3 SH2D3C KSR2 MARCKSL1 NOTCH1 ITPRIPL2 REEP2 RASA4B IL32
GHR AFF3 DACH1 GRAP HLA-E MRGBP PRPH2 IVNS1ABP LRRC20 WWC1 FABP4 JUN BEX3 PLCD3 CAMK1G APOBEC3B NDST3 CBX1 C20orf96 STK39 IFI27 FAM131B MGP LMTK1 KCNS3
FAM221A ZNRF1 NTAN1 EPB41L4A SLFN13 RHPN1 TIMP3 NRK EMP2 OSBP2 SIX1 FGD5 ACSS3 SRGAP1 CLDN7 ABHD12 GSTT2 ARHGEF10L TNFRSF14 LMBR1 TENT5C GIPC2 SPNS1 SFRP1 DCHS1
APBA2 HMSD HILPDA SHKBP1 ADGRG1 HADH LYVE1 ZNF697 EYA4 ETV1 FOXP2 MYL6B SNTB1 CD40 UPP1 CBX2 LRRC55 JRK ABCA1 THSD7A CD82 GPR160 SPRY2 MSANTD3 A2M
ENTREP3 DAB2 COL6A2 LCP2 PFKFB4 ANKRD33B DLL4 ZMAT5 WDFY4 CDH13 C2CD2 ARHGEF2 APBB1 GPR37 METAP1 LPIN1 SOX11 ARHGAP28 GNGT2 CPT1C TMEM119 TRIOBP CYP1A1 BST2 STEAP1
NHSL2 CTNNBIP1 NSUN7 BUD13 INO80C CETP GMNN TM4SF1 ALDH2 NAV3 PLEKHG4B PTPRM PRXL2A BID DYNLT5 PDE3B SP2 TM7SF2 TSPYL5 HPDL LEPROT ZNF217 AMOTL2 THRA CARD16
SHROOM4 SYT1 ARID5B CRTC3 PNMA6A CTSB ADAM23 SYNJ2 RELL1 SCARF1 KLHL3 MAP3K3 LZTS2 ITPRIPL1 CASZ1 RASL10B RAI1 CCDC88C PLEKHG1 NBPF10 HOXA10 USP13 CLIP3 CLCF1 LRRC70
TP53I11 GRB10 HIF1A FLG TUB FAM107A FRAS1 PDP2 ZBTB39 SLC45A4 DIPK2B SPTBN5 SUN1 C12orf75 SVIL ARHGAP31 MTG2 ITGA5 LXN FOSL1 NKAIN3 NRN1 PCDH1 RAPGEF5 GREM1
KIF19 MUSK KCNMA1 ICA1 FAM167B NXN STC1 FGFR1 SNAI2 MLIP BCAM BRD2 MYO10 AREG GALNT18 EMP1 ITGA6 TAL1 C11orf68 ARGLU1 FOLH1 SLC8A1 PCDH12 PCDHGB7 ERFE
TSPAN1 FCGRT FOXF2 MPZL2 MYOF TULP3 ARID3B WFS1 MDK MCTP2 SATB2 SLC1A4 PSG4 PARD6G SOBP CCDC3 ZNF366 AIF1L KCNN3 NPY2R HAS2 ZNF853 PHLPP1 MMP15 ALDH3A1
LGALS3 RAVER1 ITPKB RELB HEY1 PDE5A JAM2 TBX3 GMPR SPATS2L NFYA ABCA3 TEAD2 MAML3 KIF13A NPBWR1 LRRC17 CASP9 COL27A1 GPR162 PHLDA1 GLUL ERG TBC1D8 GFOD2
NDRG1 TENT5A CASP4 ZSCAN26 S1PR1 PRDM8 SCN8A GIMAP5 MMD MRC1 ZCCHC24 POPDC1 FZD1 ZNF521 GPIHBP1 LRRC1 ST6GALNAC3 OPRL1 OSGEP TNRC6A AGPAT4 TIE1 GRPR RGS7BP HS3ST3B1
H1-0 NCAM1 PCOLCE DPF3 SMARCC2 GNE PIK3CG AFAP1L1 KIF4A SPRED2 SCN5A CTXN1 LPAR6 PGAP4 CLEC14A GBP4 ZNF711 LYPD6 ZNF395 FCHSD2 CASP10 PRND ZNF469 ANGPT2 PATZ1
TMEM88 PRKCSH INSC EPOR PREX1 NFATC2 SPAAR SLC39A4 MEX3A SLCO1C1 NMT2 RNF114 PRDM16 GDPD5 CLMP CASP12 RORA DHDDS COTL1 SNN CLSTN1 CXCL2 DOK5 PTPRQ MAF
N4BP3 LIMCH1 DZIP1L PLA2G4C PDK3 VEZF1 GIMAP7 SH3BP5 RBPMS ARHGAP17 MMP10 MFGE8 SLCO2A1 ZBTB46 MAPK8IP1 ARHGAP45 TBX1 MCTP1 ZCCHC2 MYCN MAST4 ENPP2 SOX9 ACR CORO2B
FXYD1 FBXL7 TMEM35A EDNRA SLC44A2 HS1BP3 NR1D2 B3GALT1 HIP1 FOXF1 KIF24 RBM24 ACSL5 RGMB RAB13 CCRL2 PTN TMC6 HOXB7 PAMR1 TOX2 ATP8B4 BRPF3 DUSP6 STARD8
UBE2E3 GSDMC PDZD2 ECM1 ABCG2 CPE ITGA8 PAK4 TMSB15B VASH2 JAKMIP2 ATP8A1 RASGRF2 CCDC69 RAB40C PLVAP BRD1 DDO SNX29 MGAT4A SSTR1 RFTN2 DHCR24 GPM6B FZD2
SLITRK2 NFKBIA INSYN2A EEPD1 GATA2 ALPK3 OCA2 MYCBP2 TBX5 CGNL1 CAVIN3 KRT80 RAP1GAP2 MTSS2 ANGPTL2 PALD1 BEND3 G0S2 TSPAN7 ZBTB4 DRD1 CLEC3B NPR1 GCNT2 SLC38A6
STEAP2 ADD2 MAP3K20 TRIB1 APP REPS1 CTTNBP2 APOL3 MAN1A1 ARRB2 CPA4 SCUBE3 SETBP1 CCL14 PRCP SERPINB6 BCL6B ADGRF5 STK11 AGAP9 RAB38 KIF21B ELMO1 RIN3 PARP14
BRD8 RBFOX2 PLXNA4 RGS5 RAPGEF3 ITPR3 SEMA7A ELFN2 ADAMTS18 SELENOP MINDY4 MYO1D PAFAH1B3 HOXB3 CTSS NAB2 LSAMP TNFRSF11A PITPNC1 DCC WLS SNAP25 H6PD SV2A ABLIM1
ITPRID2 UNC5D OSBPL5 RITA1 VSIG10 JAK1 TNFAIP2 NDRG4 RNASE1 DYNC2I2 TBKBP1 APLN CTNNAL1 GBX2 LPIN2 ENO2 S100A13 KCNF1 HOXA11 RTL5 CHRM2 CAV1 MID1IP1 PPFIBP1 PTPRD
CPED1 NALF1 CD44 MEIS1 ARL10 ACSS1 ITGA10 HOMER3 THEMIS2 ZNF512 FAM180A RALB EXOC6 PLCB1 NOVA2 CIDEA ANKRD18B SOX7 TNRC18 SLC12A6 FAM20C APBA1 S100A6 LRRN1 GSE1
NANOS3 WASF2 CDC25B APCDD1 MAP3K12 PHEX BMX ATP2B4 PDE2A C14orf132 TMC7 MAP2K6 LRRC37A3 UBXN11 ADM ST8SIA4 CRTAC1 NSD2 CRYBG1 ADAP2 CYFIP1 GIMAP8 TCF19 PXDN SLC35E2B
IL33 SCN1B SDR42E1 GASK1B CYYR1 SPARCL1 HOXA3 LAYN TPGS1 PAG1 NCK2 FBP1 GPR161 AKR7A2 WDR17 CDK11A DDR2 FOXM1 TBX4 COL7A1 GJD3 GMFG CSF2RB FCMR CCDC71L
RCN1 ACVRL1 COL6A3 MAMLD1 KAZN TCF7L2 INSR FRMD3 TSPAN11 CLEC1A NCKAP5 FGF5 MCAM SYNM MOB3C CADM2 ARHGAP33 DUSP5 CCDC106 FNDC1 FZD7 ANO1 TRNP1 ARHGAP27 PLPPR4
NMNAT2 ATP2B1 CCZ1B NINL PKD1L1 RASSF10 IRS1 ARL4D CLDN11 HLX UACA EMCN AUTS2 APOL6 SHISA3 NTNG2 S1PR4 SEMA6A ROBO1 TRIM25 ADA2 SHC2 KRT19 COLEC12 TGIF2
CHD3 NR5A2 SLC6A15 GPSM1 WDR27 MPP3 VWF MALL ARHGEF15 FAM89A NEIL1 REPIN1 MXRA8 DOC2B FOXP1 VPS37B MEIS2 CEACAM21 WDR91 CYFIP2 RENBP CCDC92 FAM124A UST PARP10
KHK PPFIA4 SPATA13 GPX3 ADORA2A DLGAP4 EHD3 CAVIN2 ANP32A P2RY1 HDAC1 IL3RA PITPNM3 TSPAN18 PAQR5 EGFR GRK5 CDCA5 GLIS1 DES SORD ADAMTS2 DUSP14 PKN1 RFX8
RUNX1T1 CLIP2 VWCE CMKLR1 GLCCI1 LAMB3 EXOC3L2 JAG2 SYNE3 SLC22A17 CAPN2 NTSR1 XYLT1 GPR85 PPY ADCY4 C1QTNF5 CD4 NUDT10 PLCH2 SNCAIP ABCC4 FLT3LG KCNJ8 HOXA9
MLLT3 RCAN1 FMOD DIRAS1 TOP1 RASA4 IGFBP4 RBMX SEMA5A ARMCX5-GPRASP2 P2RY2 TMEM185B MAP2K3 PALM MYRIP NRG1 TSPAN12 SLC38A5 TMEM200C MOXD1 CMIP RCOR2 TACSTD2 CHN1 HTRA1
LPAR1 MXRA5 ZNF532 SEMA6B GIMAP2 SLC25A21 C1orf54 PIK3R3 APH1B TTLL10 OTUD3 ACER2 PLEKHA6 DPY30 SFMBT2 DSC3 PLCB2 DUSP10 CYB5A PRKG1 CRISPLD2 SULT1C4 EXOC2 PRR29 AMOTL1
SYTL2 PPFIA2 ECI2 ARMH4 EXOC3L1 E2F1 DIRAS3 METTL9 HMOX1 SLC1A1 MAP3K5 CCDC184 TRAF1 AKR1E2 NHERF2 RAI14 LMO4 GAB2 GIMAP4 DAB2IP PLAUR ARMCX6 PALMD ZEB2 KIAA0040
ITPKA ADAMTS4 MTSS1 CA4 ING1 CPNE2 BATF3 ZFTA GNG2 FLT1 PIK3C2B MYLK TTLL11 MEAK7 STEAP3 MACROH2A2 KIF17 ULK1 EREG A1CF BEX4 SPINK5 MYO5C TRPC3 NR1D1
FLT4 MBOAT7 TBXAS1 TMEM273 PTP4A3 ST6GAL1 TNFRSF1B MRPS6 EVA1A ZFP36L2 ARID1A INHBA CYB561 HIVEP3 SHANK1 PTPRN2 ESAM RUNX3 CXCR4 LHX6 STK32B HMGA1 MTMR4 NARS2 TMEM108
DNALI1 CLSTN3 SPNS2 HIPK2 ZNF704 S100A4 IRAK2 SAMD14 KCNE3 PHC2 SLC4A8 CNIH2 SATB1 DBNDD2 C2CD4B TNFRSF19 PIMREG PIM3 EMILIN2 NKX6-1 ROBO4 NFIL3 PPARG ERC1 PRC1
SULF2 ATPAF2 FBXW8 EFS ACTRT3 WSCD1 MYZAP TEF UBE2R2 RAB3B RNF182 CARD8 PDPK1 MRTFB GIMAP1-GIMAP5 HID1 TAMALIN MTUS1 CLDN5 PDE4B NLGN4Y VASH1 RNF146 NRARP NEK3
CD9 IMMT TNFRSF10C ADAMTSL4 HTRA3 TMCC3 WDFY2 TBC1D9 ARHGEF17 MAN1C1 ELFN1 DKK3 ASIC2 ARHGEF6 NPRL3 TMEM255B ADPRHL1 SEMA3G TLL1 HOPX PRKCA ZNF511 STMN3 SPTBN2 PCDHGA10
TESC RALGAPA2 DYNC1I2 MMRN1 ARRB1 ALDH1A1 NASP HCRTR1 ADAMTS9 SHROOM3 OR51E2 CYP26A1 FOXRED2 GPRASP1 PATL1 COL18A1 SLC29A4 KCNN4 POLA2 TBX2 PDZRN3 AHR KCNJ2 IQSEC3 EFNA1
RAMP2 TM4SF18 GABBR1 FRAT2 AJAP1 FILIP1 SOX12 CHST2 AOX1 DOT1L SBSN KIAA1549L LMNB1 LIAT1 ZDHHC14 RAB26 CAMKK2 ATP1B1 EPHA4 SMPDL3A ICAM2 SLC14A1 PLCG1 LARP6 SDC2
PCDHGB6 ID3 DGLUCY SOD3 GNS CST1 SLAIN1 NPFFR2 RAPGEF4 SHROOM2 TBL1X OR1L8 ZNF117 RNF5 TRPA1 ABCC1 KLRG1 YAP1 CHST15 ADGRA3 EPHX4 EGFL7 INPP5D SPRY4 ATP8B1
GPRIN1 CD34 ROBO2 ITGA1 CRACD C14orf39 IL17RE MAMDC2 CDH5 CKB WBP4 DENND2B APEX1 HTR7 BAHCC1 ID2 PRXL2B ABI3 CACHD1 ANK1 GPRIN3 NT5E TSPAN15 SLC8B1 DOCK9
PCDHGB1 TLE2 MED12 SLC12A7 ETV4 GAA C20orf204 MEOX2 GDF5 SMOC1 IPO9 TRERF1 CDHR1 LMO2 AHRR PLPP3 OPCML MFNG TAGLN3 GLT8D2 SNRK RELN PRR16 MAP4K4 AKAP12
SLC9A9 HCFC1R1 CCDC102B CCM2L SMAD3 HOXA6 TRHDE KCTD3 CLDN10 ZNF496 POU2F2 CCDC149 FAM124B TENM3 TAF1 PHGDH REC8 FAM78A TJP2 ZNF358 GTF2H2C INSIG1 SELENOW MERTK TRPC6
DEPP1 HSPA12A OLFML2B ARFGEF3 ENPP1 PKNOX1 NIBAN1 NLRP1 ZNF71 RHOJ BIRC5 PLEKHG4 FGF12 APPL2 LTBP1 DUSP4 PTCHD4 KDM6B MEF2C RERE CA8 LRCH2 MAP3K11 UAP1L1 MCF2L
CAND2 KRABD2 RNF115 MMRN2 THSD1 PEX6 GPR146 HMGB3 STYK1 AP3M2 NCOA3 EFCC1 ZNF804A SPG21 WNT5B FBXO39 CCNB2 SKAP2 PTPRE SCGB3A1 FLCN AP1S2 DENND11 ANKEF1 STK35
STX3 ASRGL1 GABRB1 ELAPOR2 LGALS9 PRKAR2B RUNX2 PZP DTX4 NUDT14 SOAT2 RADX CCNJ GDF11 HSPG2 KITLG ACSM3 PCID2 LY6K SPON2 CD109 SERP2 FMN2 CYTH1 CLEC1B
NNT HOXB6 TBC1D1 ORAI2 HOXA7 FRMD4B ACTG2 KCNH8 EOLA2 MMP1 CRACDL PDE7A CCND2 SPAG5 TUT7 SH3TC2 COL15A1 SPTLC2 GPC6 LAPTM5 ATP9A ANKRD10 INKA1 ABCC9 PTGFR
TMEM163 HELZ2 LRRC8C RASAL3 AK5 PCDHGC5 CSGALNACT1 GPC1 STMN1 NR2F2 NAMPT ASPHD2 EPB41L4B NBPF26 TIPE1 RNF138 PREX2 ZNF385D MEX3D RAVER2 ACE PIR NRGN SERPINB7 NRROS
DIPK1B PRSS12 SPATC1L BTG1 EEF2K CLU KCNU1 C1orf115 NDNF POU4F1 FRZB COL6A1 KLHL6 SOCS2 SYT12 NBPF15 FLRT3 SELE SH3RF3 CDH24 TNFRSF6B JCAD PGLS ADGRL2 PDPR
FMNL3 PTCHD1 SOCS3 MTIF3 CPNE5 TMEM200B ZNF660 ADRB2 DLL1 EBF1 PNPLA3 PLAU BMF ZNF761 RASGRP3 XRRA1 GTF2IRD1 PCDH7 NAPRT SH2B3 PKN3 SRGAP2 PCDHGC3 CDK15 WDR62
HMGCS1 EPAS1 HERC6 GIPC3 ADM5 KCNH7 OSBPL1A CAMK2D

Study: GSE233679
